# trichostatin A-7105

Organism: Homo sapiens
Source: Harmonizome dataset CMAP Signatures of Differentially Expressed Genes for Small Molecules
Set type: small molecule perturbation
Association: gene-small molecule associations by differential expression of gene following small molecule perturbation
Measurement: gene expression by microarray

Increased expression (100):
ST3GAL5 MLF1 PRPH FSCN1 ASMTL FBXW7 TUFT1 SYT11 RAB3B LMCD1 PCDH9 RGL1 TAOK3 BAIAP2 NEU1 DNAJB1 ADRB2 C8ORF60 OASL SYT1 MAP2K3 C2CD2L RBBP6 IL1RAP AVPI1
AQP3 TBPL1 ANGPTL4 PIN1 GMPR MMP1 INSIG1 ABHD2 TRIM29 MARK4 FOXO1 TRIM62 MMP10 TUBB2A DENND3 CPA4 CDC42EP3 SAT1 GPRC5A AREG TRAFD1 CCN1 EGR2 TUBB2B CHKA
DUSP1 EFNB2 TPMT HSPA2 PLPPR4 RAI2 CRISPLD2 GABBR1 SERPINI1 EFNA3 RAB11FIP1 ARG2 ELF3 EPHB2 RGS4 NR4A1 BMP6 CDKN1A ZFP36 CCN2 ASAP3 H1-10 PTGER4 DUSP5 CORO1A
FABP4 AGFG2 RHOB CPM SLC30A1 STOM ABTB2 KCNJ2 SORBS1 PRKAR2B EPHB3 CSNK1E DHRS2 BMAL1 GCDH COBL PLK2 BAMBI CACTIN SERPINE1 CTH HBEGF STC1 IL11 PLXNA3

Decreased expression (100):
- ADNP (activity dependent neuroprotector homeobox)
- AP1S1 (adaptor related protein complex 1 subunit sigma 1)
- AP5S1 (adaptor related protein complex 5 subunit sigma 1)
- APH1A (aph-1A gamma-secretase subunit)
- ARHGEF28 (Rho guanine nucleotide exchange factor 28)
- ATAD2B (ATPase family AAA domain containing 2B)
- ATF1 (activating transcription factor 1)
- BAG2 (BAG cochaperone 2)
- BCAR3 (BCAR3 adaptor protein, NSP family member)
- BHLHE41 (basic helix-loop-helix family member e41)
- BRD1 (bromodomain containing 1)
- C1orf216 (chromosome 1 open reading frame 216)
- CASD1 (CAS1 domain sialic acid O acetyltransferase 1)
- CBR3 (carbonyl reductase 3)
- CLCF1 (cardiotrophin like cytokine factor 1)
- COIL (coilin)
- CRADD (CARD and death domain containing adaptor protein)
- CTCF (CCCTC-binding factor)
- CUL1 (cullin 1)
- CYP20A1 (cytochrome P450 family 20 subfamily A member 1)
- DCLRE1A (DNA cross-link repair 1A)
- DHX35 (DEAH-box helicase 35)
- DUSP4 (dual specificity phosphatase 4)
- E2F8 (E2F transcription factor 8)
- EMSY (EMSY transcriptional repressor, BRCA2 interacting)
- EYA4 (EYA transcriptional coactivator and phosphatase 4)
- FADD (Fas associated via death domain)
- FAIM (Fas apoptotic inhibitory molecule)
- FAM50B (family with sequence similarity 50 member B)
- FJX1 (four-jointed box kinase 1)
- FOSL1 (FOS like 1, AP-1 transcription factor subunit)
- FOXA1 (forkhead box A1)
- FST (follistatin)
- GABPB1 (GA binding protein transcription factor subunit beta 1)
- GBX2 (gastrulation brain homeobox 2)
- GUCY1A1 (guanylate cyclase 1 soluble subunit alpha 1)
- HAS2 (hyaluronan synthase 2)
- HDAC7 (histone deacetylase 7)
- HIRA (histone cell cycle regulator)
- HMGA2 (high mobility group AT-hook 2)
- HMGB3 (high mobility group box 3)
- HMGB3P1 (high mobility group box 3 pseudogene 1)
- IL33 (interleukin 33)
- INHBB (inhibin subunit beta B)
- ITPKB (inositol-trisphosphate 3-kinase B)
- KAT6B (lysine acetyltransferase 6B)
- KEAP1 (kelch like ECH associated protein 1)
- KIF14 (kinesin family member 14)
- KIFC1 (kinesin family member C1)
- LIF (LIF interleukin 6 family cytokine)
- LMNB1 (lamin B1)
- LRIF1 (ligand dependent nuclear receptor interacting factor 1)
- LUC7L2 (LUC7 like 2, pre-mRNA splicing factor)
- MACROH2A2 (macroH2A.2 histone)
- MAGOH (mago homolog, exon junction complex subunit)
- MEPCE (methylphosphate capping enzyme)
- NMI (N-myc and STAT interactor)
- NRIP1 (nuclear receptor interacting protein 1)
- NSD1 (nuclear receptor binding SET domain protein 1)
- NUPR1 (nuclear protein 1, transcriptional regulator)
- ORC2 (origin recognition complex subunit 2)
- PALMD (palmdelphin)
- PARP12 (poly(ADP-ribose) polymerase family member 12)
- PDSS2 (decaprenyl diphosphate synthase subunit 2)
- PLK1 (polo like kinase 1)
- PLPP3 (phospholipid phosphatase 3)
- PRRG4 (proline rich and Gla domain 4)
- PSMD7 (proteasome 26S subunit, non-ATPase 7)
- QRICH1 (glutamine rich 1)
- RBM23 (RNA binding motif protein 23)
- RBM4B (RNA binding motif protein 4B)
- RIN2 (Ras and Rab interactor 2)
- RNF220 (ring finger protein 220)
- SCAF8 (SR-related CTD associated factor 8)
- SERPINH1 (serpin family H member 1)
- SETD1B (SET domain containing 1B, histone lysine methyltransferase)
- SFMBT1 (Scm like with four mbt domains 1)
- SH3TC2 (SH3 domain and tetratricopeptide repeats 2)
- SIM2 (SIM bHLH transcription factor 2)
- SINHCAF (SIN3-HDAC complex associated factor)
- SLC35F2 (solute carrier family 35 member F2)
- SLC39A7 (solute carrier family 39 member 7)
- SMAGP (small cell adhesion glycoprotein)
- SRSF4 (serine and arginine rich splicing factor 4)
- SRSF8 (serine and arginine rich splicing factor 8)
- STAG1 (STAG1 cohesin complex component)
- TCEAL1 (transcription elongation factor A like 1)
- TRIB3 (tribbles pseudokinase 3)
- TSEN2 (tRNA splicing endonuclease subunit 2)
- TSKU (tsukushi, small leucine rich proteoglycan)
- URGCP (upregulator of cell proliferation)
- VEGFC (vascular endothelial growth factor C)
- VPS54 (VPS54 subunit of GARP complex)
- ZBED1 (zinc finger BED-type containing 1)
- ZC3H4 (zinc finger CCCH-type containing 4)
- ZC3H7A (zinc finger CCCH-type containing 7A)
- ZNF248 (zinc finger protein 248)
- ZNF282 (zinc finger protein 282)
- ZNF532 (zinc finger protein 532)
- ZNF692 (zinc finger protein 692)
